Organism: Homo sapiens
Source: Enrichr library L1000 Kinase and GPCR Perturbations
Set type: genes differentially expressed after knockdown, knockout, mutation or overexpression of the named gene
Resource: https://clue.io/

Up-regulated or higher (300):
GSTT2, SNAPC4, TAS2R10, LOC100287590, PLSCR2, BMP8B, NOL3, CDHR5, PPP2R3B, EVI5, CDX4, PAOX, TRIB2, L3MBTL1, XRCC4, CNTN2, RAPGEF3, TAAR5, ECI1, CUL9, GPALPP1, TUBGCP2, MRPL41, SEPTIN4, CCDC81,
MPL, FBXO38, LILRP2, GNPTAB, RECQL5, GNAT2, PDE7B, PTGIS, ZFR2, SIKE1, NPRL3, PRKAG2, MYT1, VPS33A, TMEM144, VN1R1, BTK, IKZF1, NR6A1, CPSF4, APOLD1, SHH, NEURL1, SAMSN1, SLC25A42,
STK38, LINC00574, TNFSF15, VENTXP1, TTC22, GHRH, ATRX, WRNIP1, LBP, ZNF586, VAMP5, MYB, ABCC10, TACR3, DNAJC17, PIEZO1, HTR7, RNF13, ADAMTS2, ZNF81, RPL5, SPG7, NUDT7, GRIK1, DNAH3,
CYLD, TTLL5, GM2A, SLC12A4, NABP1, MDK, OR7E19P, LAMA4, CHEK1, WNT3, SLC25A30, SLCO1A2, SLC23A2, FAM204A, TET3, ITGAX, HOXC11, RBMY2FP, RPS2P45, CBFA2T2, HES2, PI4K2A, PARP11, MAGI2, ZBTB25,
MGC2889, EGR4, DOP1A, SLC7A8, STAM2, ZNF816, KIF25-AS1, VPS13D, KRTAP1-3, KLF8, ATRNL1, UBR5, ZNF696, TNP2, UBFD1, SEMA6B, BTBD7, SLC6A7, RECK, AVPR1A, CRIP1, GRM6, KCNN3, USP34, UFL1,
ADAM18, ATP8B3, BCKDK, ZNF688, NPRL2, ZSCAN26, SLC66A3, TAS2R13, MYOM1, DNAH2, ADCY9, CABP2, RXFP3, PTTG2, KIR3DS1, VIPR2, TBX6, GRB7, WDR25, NR2C1, ITGAL, PLA2G2F, CA3, CFAP74, TREM1,
TREX1, PRKX, EPS15L1, SOCS1, BMAL1, DEDD, XCR1, OR12D3, RGS19, TEX14, ZNF322P1, CCDC33, FOS, VPS8, IGF2R, RARB, OXCT1, COL9A2, TIMM8A, RPRM, ID2B, CEMP1, MED14, CNR1, IL9R,
IMPG2, GARNL3, LRRN2, LOC400084, PRDM10, PACC1, PPIP5K1, MMP24, GPR68, CIDEC, GOLGA6A, CDK5R1, KIAA1661, TSC1, YWHAH-AS1, SLC4A5, LOC100507630, CCR2, NUSAP1, RNF208, TONSL, KCNIP2, MST1L, MSH4, RBFA,
PTPRJ, ZNF471, EDA, SYN1, BCAP29, EFR3B, ZNF137P, MED27, LTF, P2RX2, VCX2, CRYBA1, GRIN2B, FKBP4, SPAG11A, CSF3, PPP1R17, BTG4, KRTAP9-9, SMG7, RABGGTA, PRR14L, RAC2, NF2, GSTM4,
KIR3DL1, NPBWR2, PRP4K, ASMTL-AS1, DIPK1A, H2AC16, SYT12, NCR1, ZFP69B, OPRM1, DRC4, RDH8, LRRC3, SAT1, TNR, ZNF79, KRTAP2-4, SARS2, DEF6, MROH9, PCDHGA11, DHODH, KIF13A, BTRC, ZNF74,
DUOX2, ITGB1BP2, ANGPTL8, FBXW4P1, LRRC19, GPR15, CDADC1, CASQ1, TAS2R14, DGCR6L, CEP290, MYCL, ARHGEF4, NLGN4Y, RAB40AL, GJC1, PPM1E, SLC1A6, SP2, FRMPD1, PHOX2B, TXNIP, CD22, BCL2L2, POLR3C,
KIZ, DNAH17, PART1, MTRF1L, LAMB4, NRAP, KHDC1L, FKBP15, DNAJC15, SLC52A1, OGA, HS3ST3B1, MLNR, FCGR2B, ZMAT5, INVS, IL33R, EFCAB6, OR12D2, CHST4, HOXD1, QPCTL, ZC3H7B, TMEM238L, CCHCR1

Down-regulated or lower (300):
MIS18A, TOMM40, GGTLC1, ABCA11P, MOB4, SPHK2, PSMC3, PCBD1, TIAL1, RPS6KB2, LLGL2, BAG4, KCNAB3, SLC35D2, PFDN1, LFNG, RPL37, COQ10B, PIGC, CRYGC, NME1, PACSIN2, LOC80054, ABCB8, PRPF19,
GPR31, GPT, NCAPD3, HTR5A, VCL, ADAMTSL3, RPL30, PPP3CB, PCDH17, SPEF1, RPS29, HADHB, OCRL, ALG3, PNLIP, CRACDL, SLC35C1, HNRNPR, TUBA4A, RTL8A, CAMLG, GSK3A, CD320, CYP4A22, SYDE1,
ATP1B1, PSMD1, C11orf16, OGFR, NUCLEOLIN, DYNC1I2, ASTE1, GPATCH4, DR1, LDHB, ENDOU, SFRP5, BRF1, CSNK1G3, NAA80, ZBP1, AKAP8, RPLP1, SLC13A2, KCNC2, PDPK1, MMP14, IDH1, ACP2, METTL1,
ITFG1, MAP3K10, GDF15, NUP107, ARMC7, BORCS6, EEF1G, SLC7A5, ROS1, MITF, EPS8, MTA1, ACAT1, HKDC1, PACRG, ST3GAL6, PRKAR2A, MBD3, BIRC2, SULT4A1, DNPEP, ICAM3, PPP2CA, ATP6V0A2, SMARCD1,
RPL7A, APEX1, MX2, ARAP3, FNDC8, SMYD5, WDR55, PEX10, PRSS3, DUSP8, SPCS1, FASTKD3, COL19A1, TKT, FOXD2, PRSS1, RANBP2, RER1, MYO1C, NDUFAF5, IARS2, AQP2, LPP, CZIB, PNMA2,
SEC24C, IL17RC, ARL8B, INPPL1, NOL9, CRYBB2P1, ULBP2, TPI1, H2BC6, PROCR, CHRNE, LDHA, SLC19A1, KRT81, DOCK10, HTR1A, PLPPR2, SLC5A5, ALDH1A1, GAS2L1, DBNDD1, PSMB6, POLD2, TRMO, RAB1B,
OPA1, TBK1, NDUFA2, IL11, STAG2, POFUT1, TNK1, FUZ, GCA, B3GNT4, TAX1BP3, PGRMC1, GSK3B, DNAJC9, SLCO2B1, MADCAM1, GABRA5, PCLAF, ACAA1, RPP14, PFN1, SHBG, BCHE, PRSS23, ZNF646,
ZNF764, SPX, HABP4, TARBP2, GFPT1, DYRK1B, RPL28, IPPK, ASPH, SNCG, HNRNPUL2, ARL2, RPSA, CFL1, GPR19, DTYMK, CBX8, DMWD, CAMK2G, MINK1, ASF1B, CD248, ME3, CPA2, GORASP1,
RPL13P5, NDUFA9, SYNGR4, MEIS3P1, INSL6, TACC1, DLEU1, NAA15, TFAM, PHB2, NRDE2, ANKFY1, MAGEC2, ENTPD2, KAT8, TRIM3, LRRC75B, IMPDH1, TNFSF12, SLC25A10, CDKL2, C11ORF48, LMNA, OTUD3, FUT3,
CFTR, MRPS22, UTP20, CALM2, NSL1, C1QBP, SLC25A32, FOXM1, MTIF2, PSD, DIS3, XBP1, CLCNKB, WDR12, EI24, EHBP1L1, RPS20, ARNT, AMBRA1, ACP6, PBLD, ZWINT, NENF, FAAP100, RAD54L2,
B3GAT3, HGC6.3, CROT, DPF3, VWA7, SMG5, USP13, C11orf24, VAMP2, LOC100129648, UCP3, RAN, PRKN, KCNC3, CIC, BCL3, SMAD6, TBC1D29P, NDUFB1, PSMG1, ARID4B, ABCB1, ACTN4, PSMB5, SDHC,
KDM2A, HDAC7, AK2, RPL23, FZD8, PRKAA2, RAP2A, ACTG1, NDEL1, RPS23, NPM3, PHF7, DPYSL2, RSPH14, GNRH2, CCNB1, RPL31, OGG1, PSPC1, LTBR, YBX3, KIR2DL2, HUNK, ZFP36L1, STOML2

Gene set: CDK11B knockdown 96h A549
